FBL
Homo sapiens, Harmonizome dataset CM4AI KOLF21J CRISPRi Gene Perturbation Atlas

fibrillarin. This gene product is a component of a nucleolar small nuclear ribonucleoprotein (snRNP) particle thought to participate in the first step in processing preribosomal RNA. It is associated with the U3, U8, and U13 small nuclear RNAs and is located in the dense fibrillar component (DFC) of the nucleolus. The encoded protein contains an N-terminal repetitive domain that is rich in glycine and arginine residues, like fibrillarins in other species. Its central region resembles an RNA-binding domain and contains an RNP consensus sequence. Antisera from approximately 8% of humans with the autoimmune disease scleroderma recognize fibrillarin. [provided by RefSeq, Jul 2008] (NCBI Entrez Gene Database, 2091)

Set type: gene perturbation
Association: gene-gene perturbation associations by differential expression of gene A following perturbation of gene B
Measurement: gene expression by RNA-seq

Increased expression (297):
ATP13A4, IGFL4, HEATR9, BTN1A1, PLIN4, RSPH6A, BTK, BTC, CRB2, OR2A42, UGT1A8, GAA, MYRF, TNNI1, HGD, SLC46A1, ADCK5, SLC26A7, DDX47, NCAN, KRTDAP, TAS2R31, ARHGDIG, OVGP1, PIGA,
TSSK6, TMPRSS11F, HMGCLL1, SLC5A8, ADAMTS9, SACK1A, SLC26A8, HGF, SERPINE3, SLC5A11, CXCL2, FGFR3, TRPV3, RGL4, OXTR, SNPH, GUCY2F, RGPD3, KIAA2012, TRIM44, S100A1, LBX2, TMEM200C, SLC23A3, MID2,
MYCT1, SERPINE1, RUNDC3B, MRPL53, CLEC19A, CCDC61, CLSTN2, PAX6, COL16A1, ADAM33, CD300A, LILRB3, MEI1, GDNF, XCL1, DIO2, SPMAP2L, TASOR2, GBP3, FKBP6, ZNF524, RD3, LMNTD2, TMPRSS7, PAPOLB,
NBPF14, TMEM196, XKR7, CSF1, HCFC1, PMP22, MISP3, CCN3, MYOCOS, SPMIP11, SPMIP2, IL6ST-DT, TNS1-AS1, CSP2, H3C13, ACP7, CFAP90, H2BC3, DNAI4, PLPP4, MINAR2, INKA1, NSG2, DDTL, SAMD15,
STYK1, DEPTOR, DSCAML1, IDO2, KCNG3, PEX12, FAM78A, POLR2J2, TNFRSF18, TMIE, GDA, PRB3, PCDHA2, GABRB2, HAPLN1, ZNF575, KCNAB1, PP2D1, ADPRH, SAA2, RGS20, CASP10, APOLD1, TCF24, SEMA3G,
SEMA3C, SCN7A, OAF, SMIM10L2A, MYH15, TLR5, TMEM229A, ADH4, SLFN12L, SV2B, CXCR4, DNAJC12, LCN1, F12, FAM163B, KLF9, KLF4, SCT, HPD, CALHM2, AKNAD1, CD53, CREG2, SNX31, GPR12,
SLC14A1, ARL11, MAGEB17, GOLT1A, ONECUT2, DES, LRRC36, NCR3LG1, STBD1, SSUH2, APBA3, NACAD, ABCG8, GAB3, RFX4, TTLL10, C2CD4D, PCDHGA4, NCR1, PLCD4, LYPD5, CD247, MYH7B, NMBR, C11orf42,
SERPINB2, ADAM11, GBX2, ZBTB7C, WNT2, FKBP15, CCDC178, PHOX2A, RPRML, OTOP2, XK, SYNPO, SERPINA5, SCARF1, TRHR, TEX12, KLK7, ABCB5, ABCB1, CFAP61, SLC17A8, TAPBPL, ARL9, AMN, FCRLB,
ART3, ADH6, ATG9B, TPH1, HMX2, WFDC13, ACADS, AMPD1, CLEC2L, C5orf47, RHOJ, C2CD2L, LAG3, NKPD1, SMCO3, PRSS21, VENTX, MYO1H, CPLX4, UBE2NL, THSD1, CHRNB4, CHRNB3, TECTA, CNDP1,
CCDC83, RNASE1, BTBD19, ST8SIA4, TMEM215, NNMT, PIK3R5, SLC8A2, PARP15, WBP2NL, ASAH2, DEFB134, RUFY4, A1CF, C4orf51, PTGDR, PM20D1, TULP2, CBFA2T3, SYTL4, ABTB3, FAH, PLA2G4B, SMIM1, PARP16,
TBC1D22A, GDF5, ICA1L, ZFAT, COL9A3, ERC1, DENND11, CGNL1, CPAP, GCN1, MED13, CCNT1, HABP4, BCKDK, TMEM138, MAP2K3, GABARAPL2, RAB12, TOR1AIP2, GMPPB, SEC24A, BCAS4, PPP4R1, PCDH11X, SMG7,
FBXL4, TENT2, NSUN7, CHST13, NIF3L1, WDR12, ACTR1A, DPYS, TRIM46, CDC123, UBE2H, RNF111, CAPRIN1, JADE1, ZNF101, RCOR3, RAB39B, EFR3A, TRIOBP, SREBF1, RWDD3, PDCD7

Decreased expression (140):
TWIST2 CA7 TRPV4 ESPN ARHGEF16 TGFB2 VAMP1 CORO1A SIRT7 EFNA1 HAS2 RGPD8 C1orf198 HRC SAXO2 OLFML2B CNTN2 HBEGF ZNF879 TMEM143 CCDC30 TRIM47 EPHX4 KLRD1 THAP5
PGLYRP1 HIP1R ZNF225 IGFLR1 JCAD TSPOAP1 YJU2B MINAR1 POU2AF3 SPARCL1 RERG SCYL2 CYTIP ROBO3 NTRK3 KLHL32 MBD1 FPGT TRHDE TMEM230 HCN2 ARMH1 ANKDD1B RNFT1 CNTNAP1
REEP1 PAQR4 TRIM21 PRNP TTYH2 FAAH2 KEL ZNF783 YAF2 TBXAS1 LCA5L RASGRP4 BCL2L2 TMEM130 NR1D1 ITGB4 GEN1 KDELR2 SSH3 CDH23 SPRED3 EID2B MED12 RDM1 ARG2
DNAJC10 SCYL3 AMBRA1 SUPT4H1 CEP89 SAP18 POLR1H DVL3 MMP23B ZNF415 RASIP1 RASL12 PHLDB1 RMC1 MCUR1 INTS14 KANK2 MYBL1 USF1 SCAP PHKG2 RPL22L1 CNOT2 UQCC5 ZDHHC1
TMEM8B APOBEC3D BCL2L11 ARRB1 ALG11 TUBG1 EI24 MLXIPL RMI2 DOCK8 SLC2A6 CHPF TPRG1 TNFRSF11A MTIF2 TBCB SPATS2 ERP44 UST ZNF41 ST8SIA1 DDHD2 RPS6 ALS2 LATS2
GSPT2 ZNF26 CHERP EGLN3 TNNT2 ALDH1L1 TCF3 STK32A PI4K2B DNAH7 NUDT14 TMEM59L MANBA FTCD LRFN1
